estradiol homo sapiens gpl6947 gse27375 chdir
Homo sapiens, Enrichr library Drug Perturbations from GEO 2014

Study: GSE27375
Set type: genes differentially expressed after treatment with a drug or compound
Resource: http://www.ncbi.nlm.nih.gov/geo/

Up-regulated or higher (463):
A4GALT ABCB6 ACAT2 ACOX2 ADA ADAMTSL5 ADORA1 AEN AHSA1 AK4 ALDOC ALYREF AMFR ANKRD33 ANKRD37 ANXA9 APOA1 ARHGAP19 ARMCX6 ASB13 ASNS ATAD2 ATL3 ATP1B1 ATRIP
AURKB BFSP2 BIRC5 BLMH BOLA3 BOP1 BRI3BP BTG3 BYSL C19orf33 C1QTNF6 CACYBP CAD CADM1 CALB2 CALCR CAP2 CARD19 CASTOR1 CBR3 CBX2 CBX5 CCDC110 CCDC137 CCDC34
CCM2L CCNA1 CCNA2 CCNE2 CDC20 CDC25A CDC45 CDCA2 CDCA3 CDCA4 CDCA5 CDCA7 CDCA8 CDK1 CDKN3 CELSR2 CEMIP2 CENPA CENPF CENPK CENPL CENPM CENPN CENPO CENPP
CENPS CEP135 CEP55 CHCHD3 CHEK1 CHPT1 CITED4 CLPSL2 CMSS1 COA7 COCH COLGALT1 COQ2 CTPS1 CTSD CTXN1 CUEDC1 CUTC CXCL12 CXXC5 CYP1B1 CYP26B1 CYP4F11 DCBLD1 DCPS
DCTPP1 DDIAS DEGS2 DEPTOR DHCR7 DHRS2 DOK7 DPYSL4 DTNA E2F6 E2F7 EBP EEF1AKMT1 EEIG1 EIF5 ELP2 EME1 EMG1 ENDOG EPDR1 EXO1 EZH2 FABP5 FABP6 FAM216A
FAM241B FAM25A FANCD2 FARP1 FBXL6 FBXO5 FCMR FCRLB FDPS FEN1 FHDC1 FHL2 FIRRM FJX1 FKBP4 FKBP5 FOXC1 FSCN1 FZD9 GAL GALK1 GARS1 GEMIN4 GFRA1 GINS2
GINS3 GINS4 GLA GPR37L1 GPR68 GPRIN1 GPSM2 GPX8 GREB1 H2AX H4C3 HDHD5 HERC5 HES6 HEY2 HJURP HLA-DRB5 HMGCR HNRNPAB HOXC4 HOXC6 HPDL HSPB1 HSPB8 HSPH1
IER5L IFRD2 IGFBP4 IL17RB IL27RA ILF2 IMP4 INSYN1 IPO4 IRS1 ISG20 ISOC2 ITPKA JAK2 JUND KCNF1 KCNK6 KCTD6 KIF2C KRT13 LDHA LHX4 LIG1 LKAAEAR1 LMNB1
LMO1 LOC157860 LOC284023 LOC81691 LOC93622 LONRF1 LONRF2 LOXL3 LRIG1 LRP8 LRR1 LRRC49 LTV1 LYAR LYRM1 MAD2L1 MAD2L2 MARS1 MCM10 MCM5 MCUB MELK MGP MICB MIR503HG
MIX23 MNS1 MOCOS MOCS2 MPV17L2 MREG MRPL12 MRPL17 MRPS6 MSANTD3 MSMO1 MTFP1 MTHFD1L MYO19 NAB2 NBL1 NCAPD3 NCAPG NCAPG2 NECAB1 NEIL2 NHERF1 NIPAL1 NLN NME1
NMRK1 NOC3L NOP16 NOP2 NOP56 NOS1AP NPM3 NPY5R NR5A2 NREP NRIP1 NT5C2 NUCLEOLIN NUDC NUDT1 NUF2 NUSAP1 OIP5 ORC1 OSTF1 P4HA2 PAM PAXX PBK PCP4
PDCD5 PDLIM3 PDRG1 PDSS1 PDZK1 PFKFB3 PFKFB4 PFKP PGAM1 PGAM4 PGAM5 PGR PHGDH PHLDA1 PIGU PIM1 PIMREG PIP4K2A PITPNC1 PKIB PKM PKMYT1 PLAC1 PLCG2 PLEK2
PLEKHH1 PLEKHO1 PLK1 PLK4 PNP POC1A PODXL POLA2 POLE4 POLQ PPAN PPFIA4 PPME1 PPP2R2C PRAG1 PRELID1 PRIM1 PRKCE PRKCQ PRSS23 PRSS53 PSAT1 PSMB2 PSMD2 PSMG1
PTGES PTGR1 PTTG3P RAB31 RAI14 RAMP1 RAPGEFL1 RBBP8 RBM14 RBM24 RBP7 RBPMS2 RERG RET RFC4 RFWD3 RHOD RIMKLA RMI1 RNASEH2A RPL29 RPL36A RPP40 RPPH1 RPRML
RPS6KA4 RPS7 RRM2 SACK1D SCNN1B SERPINA1 SERPINA3 SFXN2 SGK1 SGK3 SGO1 SHMT2 SIAH2 SIPA1L2 SKP2 SLC16A9 SLC22A5 SLC25A15 SLC27A2 SLC29A1 SLC39A6 SLC3A2 SLC6A6 SLC7A1 SLC7A2
SLC7A5 SLITRK4 SMC2 SMOX SMTNL2 SNAPC2 SNCA SNHG15 SNX5 SOX3 SPATS2L SPC24 SPC25 SPINK4 SPOCD1 SPRED1 SRPK1 SSTR2 STMN1 SUSD3 SYBU SYNDIG1 SYNE3 SYT12 SYTL4
TAFAZZIN TAGLN2 TEDC2 TENT5C TEX19 TFAP2C TFF1 TFF2 TFF3 TFRC TGFA TGIF2 TH THBS1 THOC5 TIAM1 TICRR TIMELESS TIMM10 TIPARP TIPIN TK1 TLCD3A TLN2 TMEM120B
TMEM170A TMEM51 TMEM64 TMEM97 TNFRSF21 TOMM40 TOP2A TPD52L1 TPM1 TRIP13 TSKU TSPAN33 TSPAN5 TST TTL TUBA3D TUBB TUBB3 TUBB4B TUBB6 TUBG1 TYMS UBE2T UHRF1 UNC119
VASN VWC2L VWF VXN WFS1 WWC1 XBP1 XPOT XRCC3 YBX1 ZFP36 ZIC2 ZSWIM6

Down-regulated or lower (487):
ABCA12, ABCB4, ABCC5, ABCG1, ACAA2, ACP3, ACSL3, ACSS1, ADCY6, ADGRE5, ADIPOR2, AFAP1L2, ALDH3B2, ALDH4A1, ALDH6A1, AMT, ANXA2R, AOX1, AP1G1, APP, ARHGAP32, ARHGAP39, ARHGAP8, ARHGEF37, ARHGEF6,
ARID5B, ARL6IP5, ARRB1, ASAP3, ATOSA, ATP2A3, ATP2C2, ATP6V1A, ATP6V1G1, ATP7B, ATP8B2, ATP9A, BAG3, BAMBI, BCAR3, BCAS3, BCL2L1, BEX4, BICDL2, BIK, BKGD, BLVRA, BMPR2, BTG1, C12orf76,
C17orf58, C1orf115, C1orf21, C3orf52, C9orf152, CA5B, CABLES1, CAMK2N1, CANT1, CAPN9, CASTOR3P, CBLN3, CBX6, CCDC125, CCDC170, CCDC183, CCDC83, CCDC9B, CCNG2, CD47, CD55, CDC42EP4, CDC42EP5, CDH1, CDH17,
CDK5, CDKN1A, CEACAM6, CERS6, CGN, CHD8, CHST15, CHURC1, CISD2, CITED2, CKMT1B, CLN3, CMBL, CMTM8, CMYA5, COBL, COMMD7, COMT, COQ10A, CORO1B, CORO2A, COX19, CRABP2, CRACDL, CRACR2B,
CREB3L4, CREBRF, CREG1, CRELD1, CRIP1, CROT, CTDSP2, CXCR4, CYFIP2, DCAF4, DCP2, DCPH1, DDR1, DENND4C, DHRS1, DIRC3, DKK1, DLK1, DNAJC15, DNAL4, DOK4, DRAM1, DSP, DYNLRB2, ECH1,
ECHDC2, EFCAB14, EFHD1, EFNA1, EIF4A2, ELF3, ELFN2, EPB41L5, EPHX2, EPN3, ERBB2, ERBB3, ERMP1, ESR1, ESYT2, EVI5L, FAM107B, FAM110B, FAM167A, FAM234B, FAR1, FBN2, FBP1, FBXL16, FFAR2,
FGFR4, FGGY, FIBCD1, FNBP1, FOXA1, FOXD2, FOXN3, FOXP1-IT1, FRMD6, FUT8, FYCO1, FZD4, GABARAPL2, GALNT10, GAPVD1, GASK1B, GATA3, GBP2, GLCE, GLTP, GNS, GPD1L, GPER1, GPR137B, GPR160,
GPRC5A, GRAMD1A, GRIN2A, GRINA, GRN, GSAP, GSTM3, GTF2IP1, H2AC18, H2AC20, H2AC25, H2AC6, H2BC21, H2BC5, H2BC8, H3C10, H3C11, H4C14, H4C8, HBP1, HCAR1, HEBP1, HERPUD1, HID1, HILPDA,
HLTF, HOPX, HPS3, HSBP1, ID1, ID2, ID3, IER3, IFIT1, IFNGR2, IGDCC3, IGSF3, INHBB, IPO7, IRF1, IRF2BPL, IRX3, ITGAV, ITGB2, ITPR1, ITPRIPL2, JADE3, JUNB, KATNIP, KCNJ8,
KDM5B, KHNYN, KIAA0513, KIAA1217, KITLG, KLF9, KLHDC9, KRT7, KRT86, KYNU, LAMB2, LDLRAD4, LDOC1, LIN7A, LIN7B, LINC02897, LIPH, LITAF, LMBRD1, LMTK3, LOC153684, LOC283070, LOC338758, LRATD2, LRP10,
LRRC14, LRRC26, LYPD3, MANBA, MAOA, MAP1LC3B, MB, MEF2D, MEG3, MFSD11, MGAT4A, MID2, MIDN, MIMS2, MKNK2, MMP16, MMP9, MOSPD3, MT1F, MUC1, MVP, MXD4, MYH9, MYLIP, MYO1B,
MYO6, NACC2, NCAM2, NDRG1, NEBL, NEDD4L, NEU1, NEURL2, NFIX, NINJ1, NIPAL3, NOTCH3, NPNT, NQO1, NRBP2, NUAK1, NVL, OAS2, OGA, OPTN, OSBPL10, PACSIN2, PALLD, PBX1, PCDH18,
PCED1B, PCMTD1, PDCL, PEX11B, PGAP3, PGM5, PHACTR2, PHYKPL, PIK3IP1, PIK3R2, PINK1, PITPNM1, PKP2, PLBD1, PLEKHA6, PLEKHF1, PLEKHF2, PLGRKT, PLLP, PLPPR2, PMEL, PMEPA1, PMP22, PMPCB, PNPLA7,
PPFIBP2, PPP1R2, PPT1, PRDM4, PRKAA1, PRKAR1A, PRKCD, PROM2, PRRC1, PRRT3, PRSS8, PSAP, PTGER4, PTK6, PTPRF, PUS10, PVALB, PXMP4, PYROXD2, RAB26, RAB27B, RAB40B, RAB9A, RAP1GAP, RBKS,
RBL2, REEP5, RERE, RFTN2, RFX5, RHBDF1, RIPOR1, RND1, RND3, RNF144B, RNF43, RPL15, RPRM, RRAS, RUNDC1, RUSC1, RXRA, S100A16, S100A6, S1PR3, SACK1B, SALL4, SAP18, SAP30L, SASH1,
SAT1, SAYSD1, SDC1, SDC4, SEC16A, SELENBP1, SEMA4A, SERPINB1, SERTAD3, SGCG, SGSM2, SH3BP4, SHISA2, SIDT1, SIDT2, SIX4, SLC11A2, SLC12A2, SLC16A5, SLC22A23, SLC2A10, SLC35A1, SLC35D2, SLC38A1, SLC66A3,
SLC9A1, SMAD3, SMAD6, SMDT1, SMIM14, SMPDL3A, SNORD36C, SPANXA1, SPANXA2, SPANXB1, SPANXD, SPDEF, SPIRE1, SPIRE2, SPRY1, SPTSSB, SREBF1, SSH3, ST3GAL4, ST6GALNAC2, STOM, STRADB, SUOX, SUSD2, SYT17,
SYTL1, SYTL2, TACC1, TACSTD2, TAP1, TARP, TBC1D9, TECPR1, TFAP2A, TFPI, TGFB3, TIMP3, TLE2, TM4SF1, TMC4, TMEM105, TMEM131L, TMEM135, TMEM150A, TMEM150C, TMEM17, TMEM205, TMEM59, TMTC3, TNS3,
TOP2B, TP53INP1, TRAK2, TRAM2, TRIB3, TRIL, TRIM45, TSC22D3, TSPAN31, TSPAN9, TTC12, TTC3, TUFT1, TXNIP, UBE2H, UGT1A6, VAMP5, VEGFB, VPS9D1, VTCN1, WDR26, WDR83, WDSUB1, WSB2, XAF1,
YPEL3, YPEL5, ZBTB10, ZDHHC7, ZFHX3, ZG16B, ZMIZ1, ZNF14, ZNF217, ZNF467, ZNF704, ZNF750
